Organism: Rattus norvegicus
Source: Enrichr library DrugMatrix
Set type: genes differentially expressed in rat or human cells and tissues after a compound
Resource: https://ntp.niehs.nih.gov/drugmatrix/

Up-regulated or higher (334):
Ppdpf, Rpl39, Mogs, Atp1b1, Mbd3, Akr7a3, Tmem86a, Rfc1, Dnajc3, Kcna2, Psme1, Pgls, Ip6k1, Itih3, Tmem97, Rnd2, Rarres2, Jak3, Nlgn2, Wdr83os, Eif3g, Cyp3a18, Itih4, Atp6ap2, Cbs,
Stat3, Orm1, Ndufb10, Cldn3, Rack1, Eif4a1, Cyp3a23-3a1, Reep6, Atp5mc3, C1qc, Mrps16, Cidea, Pold4, Slc22a7, Kmt2b, Cdh17, Itpa, Cxxc5, Eif2s3, Tomm22, Gspt1, Osgin1, C5l1, Slc22a18, Acads,
Ldha, Fth1, Clu, Rps11, Selenbp1, Pttg1ip, Utp3, Cyp3a9, Emc3, Hspa5, Fabp1, Pmpca, Ube2l6, Tgm2, Decr1, Ptpn21, Pnpla2, Gadd45gip1, Atp5mf, Nploc4, Tmem134, Rad23b, Lypla2, Plrg1, Xylb,
Amigo3, Hsd3b7, Ap2m1, Prelid1, Ubqln4, Rps10, Nherf1, Eci3, Slc39a4, Ddx24, Acaa1b, Cxcl1, Gpat4, Rcl1, Gabarap, Irf7, Mbl1, Pitpnb, Psenen, Desi2, Tmem176a, Glul, Ube2z, Gck, Net1,
Pigr, Smim48, Papss2, Chdh, C9, Ndufs7, F10, Atp5f1d, Plpp3, Ugdh, Nit1, Stt3b, Serpina3n, Gsap, Pxmp2, Cd302, Fmo5, UGT1A6, Hadh, Bag3, Slc26a8, Nek6, Ninj1, Usp18, Isca2,
Tmem256, Fbxw5, Nqo1, Galnt2, Bckdhb, Oaf, Proc, Sdc2, Rps6, Pacc1, Trim28, Ndufa5, Apoe, Ca3, Slc22a1, Retsat, Glyatl2, Stx5, Psmb10, Sod1, Ndufa3, Cops6, Tyrobp, H1f0, Tmem150a,
Eef2, Polr2i, Luc7l2, Psma5, Manf, Prxl2b, Fgb, Rtl8a, C4bpb, Ppcs, HSD3B, RGD1309362, Cyp2c6, Pbld1, Ahcy, Ang, Prdx1, Nr1h4, Urah, Agt, Rps8, Rpl29, Abhd17c, Litaf, Vtn,
Marf1, Mpp1, Inmt, Map2k5, Mecr, Exosc4, Esd, Lman1, Tcp1, RGD1564906, Asgr1, Mrpl30, Creld2, Macrod1, Jtb, Hao2, Dusp2, Lrpprc, Mpst, Apoa1, Lamp1, Serpina7, Rdh16, Psmc2, Cdo1,
Tst, C13h1orf115, Amacr, Mrps12, Lrp1, Cavin3, Cops4, Rbp1, Tpt1, Psmc4, Serping1, Psmc5, Timm13, Ssna1, Fcf1, Irak1, Laptm4b, Apcs, Bsg, Gars1, Ftcd, Ube2g2, Hspa8, Arpin, Cyp7a1,
Chchd3, Eef1b2, LOC679725, Dnajb9, Timm10, Tnfrsf1a, Serpina10, Diaph1, Plbd2, Psmd2, Sf3b2, Psmc1, Gc, Hp, Papolb, Alad, C5h1orf50, Echs1, Dnpep, Bud31, Rnf10, Plekhb1, Cuta, Psma6, Sdf2l1,
Tacr1, Tpsb2, Kdelr1, Ywhag, Copz1, Rpl10, Clic2, Ctsl, Park7, Cfl1, Mrps18b, Psmd4, Osbpl9, Dusp11, C2, Ppp1r3c, Acy1, Etfb, Son, Fbh1, Etf1, Rps17, Foxa2, C1qa, Psma4,
Psmd3, Urod, Lsm5, Dlc1, Tmem214, Mrps35, Stac3, Cnpy3, Aspg, Dohh, Stard10, Gsta2, Upb1, Gstt3, Myh9, Ccdc86, Rps20, Rps19, Cd14, Shfl, Uqcrh, Oas1k, Apoa5, Nme2, Tcea3,
Pacsin3, Tars1, Dynll2, Smpd1, Tmem205, Akr1a1, Popdc2, Klkb1, Pgap6, Dcxr, Rps3a, Tmed9, C1qb, Os9, Pccb, Serpina11, Ei24, Sumo3, Slc4a4, Acaa2, Hnrnpm, Furin, Rps15, Acta2, Cisd3,
Gmppa, Psme2, Isyna1, Fam98a, Yars1, Psmb7, Gstt1, Abcb11, Use1

Down-regulated or lower (266):
Aadac, Aadat, Acadm, Acly, Acsl1, Acsl4, Acss2, Adh1c, Adhfe1, Adi1, Auh, Agxt2, Akr1c14, Akr1d1, Alb, Aldh3a2, Aldh6a1, Apoa2, Apoc1, Arf4, Armc10, Tat, Atp5f1a, Atp5f1c, Atp5mc1,
Atp5mc2, Atp6v1c1, Avpr1a, Baat, Bkgd, Bri3, Btf3, C18h18orf32, C4bpa, Calm2, Canx, Capn15, Cbr4, Ccdc47, Ccl6, Cd1d1, Cdc42, Cdc50a, Cdh1, Cept1, Ces1c, Cfi, Cisd1, Clk4, Clpx,
Cmbl, Cmpk1, Cnn3, Col4a1, Comt, Cops9, Cp, Cpb2, Cpq, Crem, Crot, Csrp1, Cstb, Cth, Ctsc, Cxcl12, Cyb5a, Cycs, Cyp1a2, Cyp2a2, Cyp2c11, Cyp2c22, Ddc, Dgat2, Dhtkd1,
Dio1, Dmgdh, Dnase1l3, Uox, Dpyd, Dpys, Dstn, Dynlt3, Ebp, Ece1, Egfr, Eif5, Enpep, Enpp3, Ephx2, Fads1, Fads2, Fasn, Fbp1, Fbxo9, Fetub, Fmo3, G0s2, G6pc1, Gamt,
Gbe1, Gckr, Gclc, Gclm, Gdi2, Gfm1, Gjb1, Gk, Gldc, Glod5, Gls2, Gnpnat1, Gstm1, Gsta3, Gusb, Hacd2, Hacl1, Hadhb, Hhex, Hibadh, Hmga2, Hnrnpk, Hprt1, Hrg, Hsd17b12, Hsd17b2,
Hspe1, Iah1, Ibsp, Icam1, Id3, Ifngr1, Igfbp3, Inhbe, Inpp5d, Insig2, Itm2c, Khk, Pnp, Kynu, Lage3, Lamp2, Lcat, Ldhal1, Lhpp, Lipc, LOC120101643, LOC685548, Lyve1, Macroh2a1, Magt1,
Mal2, Maob, Marchf6, Mat2b, Mcee, Me1, Mgst1, Mpc1, Mrfap1, Mrps5, Mrps7, Msmo1, Mtarc1, Mtarc2, Mtch2, Mtx2, Naxe, Ndfip1, Ndufb11, Nedd4, Nfe2l2, Nit2, Nnt, Npm1, Nptxr,
Nrep, Nsdhl, Nt5e, Nudt4, Otc, P4hb, Pabir1, Pah, Parp16, Pck1, Pdia3, Pdia4, Pecr, Pfkfb1, Pgk1, Pgrmc1, Pklr, Plg, Pmvk, Pnrc1, Pon1, Pon2, Ppa1, Ppif, Ppp4r3a,
Prdx4, Rbis, Rbm39, Rcbtb2, Rdh11, Rdh7, RGD1561181, RGD1565157, Rida, Rnase4, Rnf5, Rpl6, RT1-Da, Sc5d, Sccpdh, Scp2, Sdcbp, Sdhd, Secisbp2l, Selenof, Serpina3c, Serpina3m, Serpind1, Slc10a1, Slc19a2,
Slc25a30, Slc27a2, Slc2a2, Slc37a4, Slco1a1, Smad5, Smim14, Snw1, Sparc, Spcs3, Spp2, Sptbn1, Srd5a1, Srsf11, Srsf5, Ssr3, Stmn1, Sult1e1, Sult2a1, Tbca, Timm23, Timm8a1, Tm4sf4, Tm9sf2, Tmbim6,
Tmed2, Tmed7, Tmpo, Tram1, Tspan12, Tubb4b, Txn1, Txndc12, Txnip, Ugt2b15, Uqcrc2, Vkorc1, Zfhx4, Zfp36l1, Zfyve21

Gene list: Anisindione-75 mg/kg in CMC-Rat-Liver-3d
